Ketoconazole-227 mg/kg in Corn Oil-Rat-Liver-0.25d
Rattus norvegicus, Enrichr library DrugMatrix

Set type: genes differentially expressed in rat or human cells and tissues after a compound
Resource: https://ntp.niehs.nih.gov/drugmatrix/

Up-regulated or higher (296):
Psmb7, Cyp1a2, Cxcl16, Htra1, Furin, Psmb3, Nsa2, Tsku, Tmem256, RGD1564906, Ctbp1, Txndc15, Smim7, C18h18orf32, Gnai3, Eif2s1, Slc4a4, Bet1, Serpina3c, Naxd, Osgin1, Mrpl16, Adh7, Nlgn2, Cxhxorf38,
Fads1, Srd5a1, Lage3, Anapc2, Phb2, Srrm2, Shmt2, H1f0, Eif4e2, Itih3, Fat1, Txn1, Macroh2a1, Mal2, Agrn, Lamp1, Tmub1, Aif1, Manf, Tmem126a, Sod1, Kti12, Insig2, Ces1e, Abcc2,
Pgrmc1, Ndufb8, Tmem14c, CES5, Rbbp7, Rps10, Cbs, Adtrp, Fmo5, Uso1, Psmd6, Dcxr, Nqo1, Yipf5, Klkb1, Erlin1, Gda, Lrpprc, Tbca, Ndufb7, Btf3, Hacl1, Pklr, Serp1, Pbld1,
C9, Eif2s2, Npc2, Hspb8, Ube2v2, LOC690257, Ubl4a, Snrnp25, Mpc1, Rida, Mrps24, Fcna, Hnrnpf, Cdc5l, LOC120101643, Hsd17b2, Akr1c14, Spon2, Gsta3, Nrep, Pdia5, Psma4, Spcs3, Cpb2, Rps19,
Rps20, Sdf2l1, Eef2, Mpnd, Srsf5, Abhd2, Cyp3a23-3a1, St3gal6, Gspt1, Hip1r, Cuta, Lmbrd1, Dnajb9, Tfam, Selenow, Cyb5a, Dram2, Slc10a1, Ppp1cb, Cyp26b1, Mogs, Abca8a, Wfdc2, Tmed7, Lrpap1,
Pip5k1c, Pigr, Timm13, Cdk11bl1, Rpl39, Cox19, Baat, Rbis, Timm10, Selenbp1, Lsm5, Thada, Ube2l6, Plbd1, Mgmt, Rps11, Cisd1, Scamp4, Scp2, Nedd4, Pdlim1, Pgs1, Sdcbp, Cyp2c22, Nr0b2,
Fads2, Pfdn5, Cops4, Ephx1, Clk4, Mrps5, ARD1, Atp5mc3, Pmvk, Cox7b, Lamtor4, Rnaset2, Eef1b2, Sec11a, Aadac, Stmn1, Marchf6, Idi1, Grpel1, Camk2a, Atp5po, Rpl23, Bzw1, Nptxr, Lamtor1,
Plec, Ahcy, Cmc1, Phpt1, Atp1b1, Gtf2ird1, Avpr1a, Trim3, Cavin3, Dhrs3, Cyp2c6, Clec4f, Calm2, Ccl6, Gck, Erap1, Pfdn1, Enpp2, Hexa, Babam2, Tln2, Ftcd, Acadm, Mvd, Bcar3,
Urah, Zfand6, C4bpb, Fth1, Atp5pb, Cd302, Rcl1, Apoa1, Uox, Itpa, Nit2, Gpat4, Hspa8, Coq10a, Uxt, Vamp4, Ca3, Xylb, Cstb, Cyp51, Tyrobp, Ccng1, Cyp3a18, C9h2orf69, Gsta2,
Mvk, Psmd9, Mtch2, Papss2, Abi1, RGD1565157, Slc22a1, Tbce, Mtarc2, Sars1, Cops9, Abat, Rps15, Itih4, Cp, Spp2, Sephs2, Stk3, Banf1, Cept1, Psma5, Rnf139, Selenop, Havcr1, Mtus1,
Fam98a, Bola1, Slc2a2, Cmbl, Emc3, Arpin, Flna, Cib1, Rpl10a, Rps6, Golga7, Mcee, Hmgn1, Sult2a1, Rarres2, Slco2b1, Alcam, Rnd2, Exosc2, Psmb10, Nit1, Rpl10, Rpl12, Alad, Snrpel1,
UGT1A6, Sar1b, Cpn1, Apcs, Scn4a, Msmo1, Plau, Sult1b1, Psme1, Vdac2, Pole4, Cyp1a1, Adamtsl4, Anpep, Ceacam1, Commd6, Rpl18, Tacr1, Pccb, Spop, Glod5

Down-regulated or lower (304):
Agt, Reep6, Mat1a, Ehhadh, Ptgr1, Rpl35a, Lcat, Larp7, Adora1, Pon1, Sdhd, Nrbp2, Fbp1, Tpt1, Cycs, Tmed10, Cpeb4, Lias, Psma1, Zfhx4, C4bpa, Fah, Popdc2, Ces1c, Echdc2,
Cideb, Maob, Cmpk1, Prph, Comt, Ei24, Hsd17b12, Vtn, A2m, Rpl29, Serpina3n, Ugt2b15, Arf4, Kat2b, Nipsnap3a, Rps17, Cyp2f4, Rpsa, Acp3, Rack1, Prelid1, Akr1d1, Use1, Mfsd2a, Pabir1,
Capn15, Acox2, Mgst1, Sert1, Gstm1, Sdf4, Gbe1, Arl1, Degs1, Rpl32, Vegfa, Rdh16, Tm4sf4, Aadat, Rps3a, Echdc1, Timm23, Txnip, Atp5mc2, Pck1, Dstn, Ak3, Ybx3, Prdx4, Depp1,
Slc25a25, Ppcs, Gdi2, Cyp2e1, C1h19orf12, Adra2b, Pdia4, Apoe, Stac3, Rbks, Nsdhl, Apoa2, Tmem205, Vmp1, Dmgdh, Pah, Zfp354a, Glul, Canx, LOC679725, Tat, C2, Sult1a1, Adi1, Kynu,
G0s2, Mif, Pemt, Trappc13, Gstt3, Exosc4, Slc25a30, Adh1c, Ece1, Tmbim6, Fbxw5, Lrp1, Fbxo9, Numb, Zfp36l1, Inhbe, Slc16a1, Acaa2, Proc, Amfr, Asgr2, F5, Sigmar1, Alb, Os9,
Atp5f1d, Gchfr, Bri3, Zfp36, Fabp7, RGD1561181, Ssr2, Fmo3, Hmga2, Copb2, Fabp1, Ammecr1l, Lipc, Tardbp, Rpl6, Cyp2c11, Aldh3a2, Nme2, Hadhb, Acp2, Fzd5, Perp, Nfib, Enpep, Adh4,
Sod2, Faap24, Sdc2, Chdh, Plpp3, Sult1e1, Kdelr2, Hand1, Ier2, P4hb, Hhex, Erp29, Acsl5, Cyp2a2, Acox1, Fgb, Rnasek, Rps8, Id2, Ldha, LOC498277, Kcna2, Abhd14b, Ppp1r3c, C3,
Hsd17b10, Haao, Adora3, Clu, Rdh7, Gc, Fcgrt, Apoc1, Smim14, Atp5f1c, Tst, Atp5f1a, Cfi, C1qbp, Ddc, Slc39a4, Gk, Msrb1, C10h5orf15, Map2k5, Arf5, Slc25a3, Cpt1a, Aldh6a1, Nap1l4,
G6pc1, Pxmp4, Pts, Cebpa, Stard10, Decr1, Lamp2, Mdh2, Tspan12, Otc, Fetub, Nipsnap1, Dlc1, Atp5mc1, Herpud1, Rnf10, Ppa1, Adipor2, Cxcl12, Rrp7a, Acsl1, C13h1orf115, Tmem97, Pyroxd2, Cdo1,
Hsd17b6, Ndufb5, Sccpdh, Arg1, Pdia3, Ssr3, Gjb1, Sdhb, Csad, Mxd4, Rheb, Dpyd, Psmd11, Slc25a20, Dapk1, Kank1, Bach1, Sumo3, As3mt, Arl8b, Uqcrc2, Serpina10, Akap4, Uqcrh, Cdc42,
Orm1, Serpina3m, Rbm8a, Pgap6, Cyp4f6, Tnf, Khk, Hspb3, Cdipt, Tmem150a, Tmem38b, Smad5, Fmo1, Cyp8b1, Pgrmc2, Ndufa5, Mst1, Tmem176a, HSD3B, Ndufv2, Pecr, Dusp2, Pnrc1, Tubb4b, LOC120102456,
Crot, Isca2, Tuba1b, Gsr, Chpt1, Akr1a1, Wbp2, Pfkfb1, Etfb, Ldhal1, Gemin6, Nr1h4, Pld2, Slc27a2, Ankrd46, Hao2, Hrg, F10, Gadd45a, Urod, Tspan31, Rbp1, Dnase1l3, Retsat, Unc5a,
Prdx1, Pttg1ip, Ndufs7, Ankrd13c
